Organism: Homo sapiens
Source: Enrichr library L1000 Kinase and GPCR Perturbations
Set type: genes differentially expressed after knockdown, knockout, mutation or overexpression of the named gene
Resource: https://clue.io/

Up-regulated or higher (300):
ABR, ACSBG2, ADAM11, ADAM3A, ADAMTS7, ADCY2, ADCYAP1, ADM2, ADRA1A, ALOXE3, ALX3, ALX4, ANGPTL4, APOL5, AR, ARL8B, ART4, ATP1B2, ATPAF2, B3GALT1, BBOX1, BMP10, BRME1, C19orf73, C1orf50,
CABP2, CADM3, CBX2, CCL27, CCZ1, CDADC1, CDK20, CDK5RAP2, CEACAM21, CEBPE, CEP295, CHAT, CHD5, CHRNA4, CHRNG, CLCNKB, CLDN17, CLSPN, CNGB1, COQ8B, COX7C, CPLANE2, CPT2, CRACDL, CRISP2,
CRYBB2, CSPP1, CSRNP2, CTAGE11P, CYLC1, CYP2C19, DBP, DCC, DMPK, DNAAF1, DNAH6, DNAH9, DNAJB5, DNAJC17, DOP1B, DRC11, DRD3, DSCR4, DUSP22, EDA, EFHC2, EFNB1, EML2, EMSY, EPCIP,
EPO, ERCC4, ESRRB, EVI5, FAM117A, FAM120A, FAM131B, FAM182A, FAM182B, FAM186A, FAM234B, FLJ20712, FLJ21369, FOXD3, FOXE3, FRMD1, FRMPD1, FRMPD4, FSHR, GABRB2, GAS8-AS1, GCK, GFM1, GJA5, GJB5,
GK2, GMEB1, GNA15, GNB1L, GNRHR, GPR32, GRIA4, GRID2, GRIK2, GRIN2B, GRIP1, GSTT4, GTPBP1, GTPBP3, H4C1, H4C13, HBP1, HCAR3, HCRTR1, HESX1, HHLA1, HIKESHI, HNF4A, HOXD12, HRH4,
HS6ST1, HSD3B2, IFNA10, IFNA14, IFNA17, IFNB1, IKZF3, IL17A, IL25, IL9R, IVD, JAK3, JMJD4, JPH2, KATNB1, KCNB2, KHDC4, KIF24, KIR2DL1, KIR2DL4, KIR2DS2, KIR2DS3, KIR3DL1, KIR3DS1, KLF1,
KLHL1, KRT31, KRT37, LCOR, LGALS13, LOC1720, LOC220077, LRAT, LRIT1, LRP5, LRRN2, LUZP4, MAGEL2, MAMLD1, MAU2, MC2R, MC3R, MGC12488, MGC13053, MIER2, MINDY2, MMP28, MORC1, MPO, MSTN,
MTRF1L, MYL4, MYO15A, MYO3A, NDOR1, NDUFB8, NDUFS7, NDUFV2, NEB, NIN, NME5, NOVA2, NPAP1, NPHP1, NR5A1, NUDT7, OFD1, OR10H2, OR10H3, OR12D3, OR1D2, OR1E1, OR2F1, OR3A1, OR7C1,
OR7C2, OR7E24, OXSR1, P2RX3, PACS2, PAK1, PAK6, PAX3, PDHA2, PGP, PGR, PIR, PLAC8, PNRC1, PPARA, PPBPP2, PPIEL, PPP1R37, PPP1R3D, PRAMEF10, PRKD1, PRKDC, PROP1, PRR5L, PRRG3,
PSMB2, PTPRB, R3HCC1L, RAB40A, RAB7A, RASSF2, RAVER2, REV1, RHPN1-AS1, RIOK2, RNF8, RORB, RPL13, RPL30, RS1, RSPH6A, RUNX1T1, RXFP3, S1PR5, SCRN1, SERPINA7, SHANK1, SIGLEC8, SIX5, SLC2A4,
SLC35D2, SLC6A9, SLC8A2, SLITRK2, SMCP, SNCB, SOX14, SOX30, SPAM1, SPRYD7, SSTR3, SSTR5, TAF1B, TAS2R1, TAS2R8, TBC1D2B, TBR1, TCEA2, TCF20, TEAD3, TEP1, TEX15, THPO, TIGD6, TLE2,
TMEM143, TMT1A, TNNI3K, TONSL, TRAPPC6A, TRAPPC9, TREM1, TTC22, TTLL5, TUBB4A, TULP2, UBA3, USP29, USP49, USP53, VPS50, WARS1, WDR41, WFS1, WRNIP1, ZC3H3, ZFHX2, ZIC3, ZMAT4, ZNF862

Down-regulated or lower (300):
AAR2, ABCB11, ABCB6, ABCG4, ABHD10, ACADL, ACOT9, ACVR2A, ADCY3, ADRB2, AFTPH, AKAP12, ALG5, ANKH, APBA1, ARAP3, ARID4B, ARL3, ARPC5, ARR3, ARSD, ASCC1, ASF1B, ATF7IP, ATP13A3,
ATP1A3, ATP5MC1, ATP6V0B, B3GNT3, BIRC5, BMP1, BORA, BORCS6, BTK, C11orf58, C5orf22, CACNA1B, CACNB2, CARS1, CASP8AP2, CBLL1, CCDC22, CCDC85C, CCL20, CD2BP2, CD33, CD59, CD5L, CDH6, CDHR1,
CDHR5, CELSR3, CEP112, CEP97, CFAP69, CFL1, CHAD, CIB2, CKLF, CLINT1, CLIP4, CLPX, CMPK1, COL11A2, COL7A1, CORO1C, COX6B1, CRY2, CRYGD, CSF1R, CSN1S1, CSPG4, CTSL, CUEDC2, CYREN,
CYTH1, DCUN1D2, DDX46, DDX54, DHRS12, DIAPH1, DIXDC1, DLC1, DLG3, DNAJB14, DNASE1L1, DPY19L1, DPY19L4, DTYMK, E2F6, EBNA1BP2, EDEM1, EMC8, ERP44, EXOC1, FBXW4P1, FCN3, FGF18, FKBP3, FLJ11710,
FRMD4A, FRYL, FSTL4, FUZ, FXYD1, G6PD, GCFC2, GDE1, GEMIN2, GEMIN7, GMFB, GNG11, GNG4, GNL3LP1, GOLGB1, GPKOW, GPR107, H2AC14, HAAO, HAUS3, HAUS5, HDAC4, HGC6.3, HKDC1, HLA-DRB1,
HNF1B, HNRNPM, HOXB3, HOXC13, HR, IARS1, INPP5J, INPPL1, IQCC, ITGA10, ITGAE, ITGB5, ITPA, KCNA5, KIAA0586, KIF14, KIFBP, KLHL36, KYNU, L1CAM, LAMB3, LGALS1, LOC79999, LONP2, LRCH4,
LSM3, LUC7L, MAB21L1, MAPKAPK5, MAPRE3, MATN4, MCM10, MERTK, METTL9, MFAP3, MINAR1, MIOS, MIPEP, MMP19, MRPL28, MSH6, MTIF2, MTRR, MYL10, NAPG, NCAPH, NDST2, NEK4, NEURL1, NOS1,
NR1H3, NRBF2, NUBP2, OSBPL7, OXTR, P3H4, P4HA2, PAMR1, PCNT, PGAM1, PGK1, PIGK, PIM1, PIN4, PLSCR1, PLXDC1, POFUT1, POLD4, POLR3F, PPA1, PPIA, PPIH, PPP1R2, PPP3CB, PRDM16,
PRSS8, PSMB6, PSMC6, PSMD6, PSPN, PTBP1, PTPRN, PUF60, RAB14, RAB40B, RALGAPB, RAN, RANBP9, RBM12B, RBM28, RNF126P1, RNF38, RNF7, RPL35, RPN1, RPN2, RPS29, RPS6KB1, RRP7A, RUNDC3B,
RUNX2, S100A3, SEC11A, SEC13, SENP2, SEPTIN6, SEPTIN8, SETD4, SFMBT1, SH2B1, SH3GL1, SHMT2, SIPA1L3, SLC35F6, SLC44A1, SLC4A1AP, SLC6A15, SLC7A10, SLC9A5, SLCO2B1, SLIT3, SMARCD1, SNRNP25, SRSF10, ST3GAL2,
STAT2, STOML2, STUM, SYNM, TADA3, TAT, TCF15, TFPI2, THADA, TIA1, TIMELESS, TLX1, TM7SF3, TM9SF4, TMEM109, TMEM208, TMEM50A, TNFRSF11B, TNFRSF1B, TOM1, TOP6BL, TPX2, TRAF3, TRIM14, TRIM44,
TRIM9, TROAP, U2SURP, UBASH3A, UBE2NL, UBR7, UPF3A, UPK1A, URI1, USP32, VASH2, VGF, VLDLR, VPS33B, VPS53, VSIG10, WDR3, WRAP53, XBP1, XPO4, ZC3H7A, ZDHHC14, ZMYM1, ZNF32, ZNF484

Gene list: ADORA2B knockdown 96h A549
